BRD-K32132728
Homo sapiens, Harmonizome dataset LINCS L1000 CMAP Chemical Perturbation Consensus Signatures

Set type: small molecule perturbation
Association: gene-small molecule associations by differential expression of gene following small molecule perturbation
Measurement: gene expression by L1000 assay

Increased expression (56):
POLH, TBX6, CCL15, VRTN, HSD17B7, RBKS, SCRN1, GRTP1, ZFHX2, IL3RA, NTHL1, TRMT1L, CES1P1, NSDHL, TCEA2, TASL, TLE6, IFT74, GLP1R, TONSL, RIMS1, KCNF1, GNL1, BCL2, DIO3,
SSTR5, IL23A, TNFRSF21, NT5M, SLC44A1, TUBBP5, SLCO5A1, TIMM44, FABP2, SPC25, FLT4, GLB1, NFE2L3, MCOLN3, PTCD2, SEC14L4, CEP152, C17orf75, NAA35, LUC7L, GPR63, ANKZF1, ZW10, HELLS, ADAMTSL2,
STAP2, WHRN, SIGLEC6, PLCH2, AKAP4, KIAA0586

Decreased expression (45):
FASTKD5 GNAS MAN2B1 TLR8 TUBA1B CAMK2G CNTNAP1 TLR4 LGI1 TNFSF12 ZBED4 NR2E1 CCDC177 IPO13 QDPR SASH3 REEP5 PDE7B PLA2G2D AAK1 BTBD3 CXCR5 B2M SLBP OR7A5
CACNG2 SLC39A1 CHRM2 TUBA1C TCN2 SLA TM6SF1 FTL A4GNT PTGDS CORO2B TPT1 DNAJC2 FABP5 OR12D3 MUL1 MEOX2 CDC42EP4 UQCRQ ABCA8
